# tamoxifen-1366

Organism: Homo sapiens
Source: Harmonizome dataset CMAP Signatures of Differentially Expressed Genes for Small Molecules
Set type: small molecule perturbation
Association: gene-small molecule associations by differential expression of gene following small molecule perturbation
Measurement: gene expression by microarray

Increased expression (100):
- AAAS (aladin WD repeat nucleoporin)
- ACADM (acyl-CoA dehydrogenase medium chain)
- ARFRP1 (ARF related protein 1)
- ARRB2 (arrestin beta 2)
- ASPH (aspartate beta-hydroxylase)
- ATG13 (autophagy related 13)
- BCL2A1 (BCL2 related protein A1)
- BCL7C (BAF chromatin remodeling complex subunit BCL7C)
- BPI (bactericidal permeability increasing protein)
- BRIX1 (biogenesis of ribosomes BRX1)
- BSCL2 (BSCL2 lipid droplet biogenesis associated, seipin)
- C5AR1 (complement C5a receptor 1)
- CCL5 (C-C motif chemokine ligand 5)
- CDKN2C (cyclin dependent kinase inhibitor 2C)
- CFDP1 (chromatin remodeling protein CFDP1)
- CNOT3 (CCR4-NOT transcription complex subunit 3)
- CXCR4 (C-X-C motif chemokine receptor 4)
- DERL2 (derlin 2)
- DGCR8 (DGCR8 microprocessor complex subunit)
- E2F1 (E2F transcription factor 1)
- EGR3 (early growth response 3)
- EID1 (EP300 interacting inhibitor of differentiation 1)
- EIF5B (eukaryotic translation initiation factor 5B)
- ELOC (elongin C)
- ENPP2 (ectonucleotide pyrophosphatase/phosphodiesterase 2)
- FCER2 (Fc epsilon receptor II)
- FLI1 (Fli-1 proto-oncogene, ETS transcription factor)
- FTH1P5 (ferritin heavy chain 1 pseudogene 5)
- GNAS (GNAS complex locus)
- HGF (hepatocyte growth factor)
- HIGD2A (HIG1 hypoxia inducible domain family member 2A)
- HNRNPUL1 (heterogeneous nuclear ribonucleoprotein U like 1)
- HOMER3 (homer scaffold protein 3)
- HTT (huntingtin)
- HUS1 (HUS1 checkpoint clamp component)
- IGFBP7 (insulin like growth factor binding protein 7)
- IL1R2 (interleukin 1 receptor type 2)
- ISOC1 (isochorismatase domain containing 1)
- JAG1 (jagged canonical Notch ligand 1)
- KCTD5 (potassium channel tetramerization domain containing 5)
- KDSR (3-ketodihydrosphingosine reductase)
- KHSRP (KH-type splicing regulatory protein)
- KLHL20 (kelch like family member 20)
- KLHL7 (kelch like family member 7)
- KTN1 (kinectin 1)
- LRRC41 (leucine rich repeat containing 41)
- LSM5 (LSM5 homolog, U6 small nuclear RNA and mRNA degradation associated)
- MAGOHB (mago homolog B, exon junction complex subunit)
- MAZ (MYC associated zinc finger protein)
- MSH3 (mutS homolog 3)
- MTMR6 (myotubularin related protein 6)
- MZF1 (myeloid zinc finger 1)
- NAA80 (N-alpha-acetyltransferase 80, NatH catalytic subunit)
- NET1 (neuroepithelial cell transforming 1)
- NFE2L2 (NFE2 like bZIP transcription factor 2)
- PAQR3 (progestin and adipoQ receptor family member 3)
- PLPPR2 (phospholipid phosphatase related 2)
- PRMT3 (protein arginine methyltransferase 3)
- PSPH (phosphoserine phosphatase)
- RAB5C (RAB5C, member RAS oncogene family)
- RAD23A (RAD23 nucleotide excision repair protein A)
- RARS1 (arginyl-tRNA synthetase 1)
- RASSF4 (Ras association domain family member 4)
- RCN2 (reticulocalbin 2)
- RECK (reversion inducing cysteine rich protein with kazal motifs)
- RGCC (regulator of cell cycle)
- RGS1 (regulator of G protein signaling 1)
- RLIG1 (RNA 5'-phosphate and 3'-OH ligase 1)
- RPS2 (ribosomal protein S2)
- RXYLT1 (ribitol xylosyltransferase 1)
- SAP30 (Sin3A associated protein 30)
- SCAMP1 (secretory carrier membrane protein 1)
- SCML1 (Scm polycomb group protein like 1)
- SEC23B (SEC23 homolog B, COPII component)
- SERPINB2 (serpin family B member 2)
- SGSM2 (small G protein signaling modulator 2)
- SLC4A7 (solute carrier family 4 member 7)
- SMIM7 (small integral membrane protein 7)
- SOCS5 (suppressor of cytokine signaling 5)
- SRCAP (Snf2 related CREBBP activator protein)
- SRSF10 (serine and arginine rich splicing factor 10)
- THTPA (thiamine triphosphatase)
- TINF2 (TERF1 interacting nuclear factor 2)
- TMED7 (transmembrane p24 trafficking protein 7)
- TNFAIP6 (TNF alpha induced protein 6)
- TPT1 (tumor protein, translationally-controlled 1)
- TSEN2 (tRNA splicing endonuclease subunit 2)
- UNC93B1 (unc-93B1 regulator of TLR signaling)
- URI1 (URI1 prefoldin like chaperone)
- VAC14 (VAC14 component of PIKFYVE complex)
- VPS13A (vacuolar protein sorting 13 homolog A)
- VPS26C (VPS26 endosomal protein sorting factor C)
- WASF1 (WASP family member 1)
- WDR46 (WD repeat domain 46)
- WHR1 (winged helix repair factor 1)
- WIZ (WIZ zinc finger)
- XPC (XPC complex subunit, DNA damage recognition and repair factor)
- ZEB2 (zinc finger E-box binding homeobox 2)
- ZNF468 (zinc finger protein 468)
- ZNF580 (zinc finger protein 580)

Decreased expression (99):
CTDP1, INF2, MTREX, GLB1L2, P2RX4, NOD1, CHRNB2, DSN1, CATSPERZ, CCNT1, LRIG2, MEPCE, TRIM22, FAM114A1, UBE2NL, CLPB, RNF122, H2AC25, ZSCAN9, LILRA6, RABL6, PCDHGB5, MAGEF1, ABHD11, LMTK1,
GDF9, FAM53B, B3GNT1, ZNRD2, PRR14L, KCNS1, SNX6, ERCC6, HINFP, C6orf47, CALCOCO1, ZNF529, SNRNP35, A1CF, EIF2S3, NECAB3, ZSCAN26, FHIP2B, ASB13, TTPAL, HLA-DRB1, NSD1, SRRD, IMPDH1, RGP1,
TXLNA, NXPH3, H1-2, SIRT6, IGFLR1, XKR8, COX6A2, SCAMP5, SPAG7, FGF4, STAC, SLN, TRIM26, URGCP, ACVR2A, TOR4A, CHRNA2, PIGR, TRIM66, ACVR2B, DECR2, TMPRSS6, ATG9A, RFPL3, MRM1,
TCTN2, CEND1, GOLPH3L, UNC13B, SNTA1, ACTR8, RPAP1, RGL1, FOXK2, ASH1L, TAP1, SPX, CA7, RETSAT, CTAGE9, RPL23AP32, INPPL1, UTP20, HK1, PDPR, SLC22A14, NHEJ1, MTG1, ZC3H3
